BRD-A18328003_GDC-0980_HS578T_24_h_0.12_um
Homo sapiens, Harmonizome dataset LINCS L1000 CMAP Signatures of Differentially Expressed Genes for Small Molecules

Set type: small molecule perturbation
Association: gene-small molecule associations by differential expression of gene following small molecule perturbation
Measurement: gene expression by L1000 assay

Increased expression (74):
- ANGPT1 (angiopoietin 1)
- ARID5B (AT-rich interaction domain 5B)
- SPRED2 (sprouty related EVH1 domain containing 2)
- DARS1 (aspartyl-tRNA synthetase 1)
- CAMLG (calcium modulating ligand)
- FABP4 (fatty acid binding protein 4)
- G0S2 (G0/G1 switch 2)
- IDS (iduronate 2-sulfatase)
- F13A1 (coagulation factor XIII A chain)
- ASPN (asporin)
- ADD3 (adducin 3)
- SNCA (synuclein alpha)
- BEX1 (brain expressed X-linked 1)
- DPP4 (dipeptidyl peptidase 4)
- DMTF1 (cyclin D binding myb like transcription factor 1)
- ADAMTS5 (ADAM metallopeptidase with thrombospondin type 1 motif 5)
- TIMP3 (TIMP metallopeptidase inhibitor 3)
- H2AC25 (H2A clustered histone 25)
- MYO6 (myosin VI)
- F5 (coagulation factor V)
- SLC1A1 (solute carrier family 1 member 1)
- CPD (carboxypeptidase D)
- ATP9A (ATPase phospholipid transporting 9A)
- DEFB1 (defensin beta 1)
- APOE (apolipoprotein E)
- CYFIP2 (cytoplasmic FMR1 interacting protein 2)
- VNN1 (vanin 1)
- TNFRSF11B (TNF receptor superfamily member 11b)
- CAMK2N1 (calcium/calmodulin dependent protein kinase II inhibitor 1)
- CD22 (CD22 molecule)
- REEP5 (receptor accessory protein 5)
- ANXA1 (annexin A1)
- CPT1A (carnitine palmitoyltransferase 1A)
- HOPX (HOP homeobox)
- RNASE2 (ribonuclease A family member 2)
- HP (haptoglobin)
- H1-2 (H1.2 linker histone, cluster member)
- SMAD3 (SMAD family member 3)
- ADRB2 (adrenoceptor beta 2)
- SOX4 (SRY-box transcription factor 4)
- CCNG2 (cyclin G2)
- 1060P11.3
- MGP (matrix Gla protein)
- SAT1 (spermidine/spermine N1-acetyltransferase 1)
- VCAN (versican)
- GPX3 (glutathione peroxidase 3)
- FOXO4 (forkhead box O4)
- SELENOP (selenoprotein P)
- TRIB2 (tribbles pseudokinase 2)
- STK39 (serine/threonine kinase 39)
- ADIRF (adipogenesis regulatory factor)
- EGR1 (early growth response 1)
- DNAJC6 (DnaJ heat shock protein family (Hsp40) member C6)
- ABCC3 (ATP binding cassette subfamily C member 3)
- FAM8A1 (family with sequence similarity 8 member A1)
- ETV1 (ETS variant transcription factor 1)
- CHI3L1 (chitinase 3 like 1)
- DCN (decorin)
- EFEMP1 (EGF-like fibulin extracellular matrix protein 1)
- HBP1 (HMG-box transcription factor 1)
- SLC35F2 (solute carrier family 35 member F2)
- F3 (coagulation factor III, tissue factor)
- H2AC6 (H2A clustered histone 6)
- LPAR1 (lysophosphatidic acid receptor 1)
- GAA (alpha glucosidase)
- SYNE2 (spectrin repeat containing nuclear envelope protein 2)
- CLU (clusterin)
- CCND1 (cyclin D1)
- OGT (O-linked N-acetylglucosamine (GlcNAc) transferase)
- IRS1 (insulin receptor substrate 1)
- GLUL (glutamate-ammonia ligase)
- DLG5 (discs large MAGUK scaffold protein 5)
- CCN2 (cellular communication network factor 2)
- AOX1 (aldehyde oxidase 1)

Decreased expression (68):
RFC2, EIF4EBP1, ASS1, NEB, POLE3, CKM, RCAN1, ACTA1, DDIT4, EPHB2, TK1, CKLF, CCNE2, PCOLCE2, CREB1, TMPO, GINS1, TMED2, RRM1, PNP, FGFR3, MCM3, TTN, CDC42, POLE2,
DES, TNS1, MSX1, GNA11, NRG1, PCNA, RFC3, MLLT11, SLC16A3, ENO1, HAT1, TNNT1, EZH2, MCM5, FABP5, PRPS1, HELLS, CCNA2, BNIP3, RAD23B, CHEK2, CENPU, EMP3, MCM6, ACP5,
ZWINT, IGFBP2, HLA-DPA1, CDK2, PARP2, CKB, FAR2, DTL, DNAJC9, ITGAE, CDKN2C, NLRP2, NET1, FEN1, CTPS1, EIF5A, PHB1, CDC6
